# SH3BP4

Organism: Homo sapiens
Source: Harmonizome dataset LINCS L1000 CMAP CRISPR Knockout Consensus Signatures
Set type: gene perturbation
Association: gene-gene associations by differential expression of gene A following perturbation of gene B
Measurement: gene expression by L1000 assay

SH3-domain binding protein 4. This gene encodes a protein with 3 Asn-Pro-Phe (NPF) motifs, an SH3 domain, a PXXP motif, a bipartite nuclear targeting signal, and a tyrosine phosphorylation site. This protein is involved in cargo-specific control of clathrin-mediated endocytosis, specifically controlling the internalization of a specific protein receptor. [provided by RefSeq, Jul 2008] (NCBI Entrez Gene Database, 23677)

Increased expression (249):
HSPA1A, ALOX5AP, MGP, MATN2, TM4SF1, LSM5, LEF1, HACD3, MMP1, NBPF10, CHI3L1, ALOX5, SLIT2, C1QA, ETS1, NOTCH2, CD163, PMP22, CPE, MMP2, PDZD2, C1R, CYP4B1, DDR2, PEG10,
GPM6B, EMP2, ITGAM, TENT5A, ATAD2, SCARB2, CFD, MFAP4, GAB2, FGFR1, AGR2, C1QB, FGG, CRISPLD2, NDC1, PBX3, MID1IP1, MYO5C, CXCL8, AP2B1, F13A1, COLEC12, ANXA3, THBS4, S100A9,
REEP1, ISLR, RNASE1, TPSAB1, AUTS2, RXYLT1, SDC2, CALCA, PDGFA, NBN, VSIG4, CHPT1, ASNS, SELENBP1, VAV3, HIRA, RHOBTB3, ARHGAP29, SIRT3, TYROBP, EGFR, PRKDC, RAPGEF5, TMEM248, FMOD,
MALL, STT3A, DHCR24, NXN, TMEM45A, LAMB1, MXRA5, USP22, COL16A1, SELENOP, SYNCRIP, DLD, PDIA4, MARCHF6, SPARCL1, TTC39A, ARL4A, TMEM106C, SORT1, EPHX1, FCER1G, AK1, GLUL, MYO1B, CASP2,
LAMP1, AEBP1, DOCK9, UCHL5, SFRP1, EXPH5, ESRP1, NEFH, PDIA3, KIF20A, APBB2, TMED10, UTRN, MX1, PCOLCE, NFATC3, EXOC5, REEP5, SGCB, FBLN1, MAP7, YAP1, CYBB, CYTL1, DEPDC1,
ATP6V1C1, TPD52L1, CD93, PHGDH, LAPTM4B, NID1, KIF5B, GFRA1, LGALS8, PCSK1, ACLY, KDELR3, PDK3, EDNRA, MS4A4A, YME1L1, HSPA4L, NBL1, ACSL1, SNX13, PSRC1, PCSK6, KCNK3, CANX, TMEM164,
LCP1, FIS1, ATP7A, TNS3, KRT5, GTF2I, ANOS1, HSPA5, ARHGAP44, GALNT3, SYBU, GSK3B, USP13, PTN, TIMM9, ELN, G0S2, ADIPOR2, CD44, KHNYN, MNDA, PRELP, CXCR4, KLF5, CACNA2D2,
CYP1B1, PPP1R9A, GAL, FRS2, TLR2, SRPX, IGF2BP3, NUP155, MTF2, GBP2, AVIL, CTDSP2, NES, ALAS1, TBL1X, PPP3CA, PDAP1, CCN2, ITCH, DLAT, NIT1, PTEN, FAM110B, FOCAD, LRIG1,
CIT, BST2, ATRAID, PIR, SSR1, AGPAT5, KCNK1, FOXF1, LUM, CTSG, COL6A1, EGFL6, MOCOS, ADAM10, SPRY2, WWC3, KANK2, TIMP2, CLGN, ESF1, ABCA3, PSMB2, HMGN3, SLC12A2, CTSL,
A2M, NEO1, MMP3, ANKRD11, FGA, CHD4, FBXO21, NUPR1, PLCE1, PAXIP1, MS4A3, PCDH9, C3AR1, DYNLL1, NDC80, PITX3, TCAF1, GLT8D2, USP47, IRAK1, MAPK9, SLC24A3, PCCB, DR1

Decreased expression (248):
FHL1, ID2, EMX2, YPEL5, VEGFA, SLC1A1, STX7, BASP1, SCGB2A2, ASRGL1, RFK, DUSP3, ALDH8A1, GNAS, AKR1C3, GATA3, MAL, SALL1, VNN1, TXNDC9, PIN1, KRT7, ACKR3, GAPDH, CXCL14,
PCNA, PKM, TUBB2A, SLC2A10, CYBA, ZCCHC10, GBA3, NUDT11, CCK, SIK1, PLS1, CST1, CD200, ZNF395, NPRL2, SH3BP4, GARRE1, PCK1, NQO2, CRIP2, VPS37B, MS4A1, COG7, AMIGO2, NRGN,
OPTN, TFPI, TKTL1, OSBPL8, H2AC6, BHMT, CLDN10, MXI1, IVNS1ABP, PBLD, GSTO1, MMP7, RPS27L, FOXG1, CRIP1, ID1, LMO2, G6PC1, SKP1, CDCA4, TMEM50A, IER2, LTF, SLC38A2, GRB7,
ADH1B, CLCN3, ANXA4, CD52, AKR1A1, OSTM1, COX6B1, EREG, ERBB4, FCER1A, SS18L1, GOLGA8A, LSM7, NDRG2, SORBS2, ST6GALNAC2, LIMS1, PROM1, YTHDF1, TRAF4, AKIRIN1, CIAO3, SRSF6, RAP1B, COPE,
CYP4A11, AQP3, NT5E, NAB1, RAB5A, TIMM17A, SCGB2A1, RAB33A, UFM1, ETNPPL, ARID4B, ISG15, SFXN3, RGS4, ST6GAL1, GPX1, ZFP36L2, RASGRP1, COX5B, FAS, MOB1A, THBS2, CEACAM5, TNFAIP2, HOPX,
SLC6A8, KRT23, ALCAM, CKS2, SNCA, SUB1, FAM162A, HMGCR, HMGA1, CD59, SPATS2, FAM13B, GLYAT, MUC16, AKAP8L, PODXL, BAG3, SEC24A, ZMIZ2, ABLIM1, SLC25A46, BEX4, RPL29, BNIP3L, DRC9,
TAPBP, MUC5B, EFHD1, IRAK3, GSTZ1, PRDX3, ATP5MJ, PAPPA, AHCY, RCAN1, LZTFL1, PIP5K1B, MIR22HG, CAPN3, CRYL1, CBFB, RPL35, SMAD7, SCGB1D2, HACD1, UQCRC1, NEK7, ZFAND5, RAB21, LEFTY1,
RSRP1, VCAM1, ARMCX1, PNMA2, TRMT1, TCEAL2, H2AC25, PPBP, PRPF40A, TEX10, CAMK2N1, ZNF266, KLF4, ATF1, PPIF, NPDC1, TRIB2, IL33, SMPDL3A, AOX1, SLC44A4, ATP7B, FZD5, TARBP1, TRAF5,
DNASE1L3, UCHL3, H1-2, ATP13A3, PAMR1, CCNG1, TNNT1, ZFYVE16, ZDHHC6, GREM1, RAB17, TOMM20, ADAM8, ITM2C, MBOAT2, KLF10, ADAM28, DHPS, LGALS2, BIRC2, MFAP5, SLC30A1, FEZ1, PLXNA1, CRBN,
FBXW2, JUND, FGFR3, RPS14P3, SLC38A4, PDE2A, CHST1, RPL36, RAI14, EYA2, KLF11, CP, RAPGEF2, ZNF451, EZR, PFDN5, CDH2, FTH1, IFITM1, YJU2B, LY75, CDH13, ADAMDEC1

Link: https://ncbi.nlm.nih.gov/gene/23677
